Organism: Homo sapiens
Source: Enrichr library RummaGEO DrugPerturbations 2025
Set type: genes differentially expressed after treatment with a drug or compound
Resource: https://rummageo.com/

Up-regulated or higher (1480):
ZNF304, BFSP2, PLB1, BEX4, SNRNP27, HIVEP3, ESYT2, EFCAB14, ZBED8L, H2AC19, SRP54, MICOS10-NBL1, TSKS, PIERCE2, PNMA1, CHTOP, BSCL2, RBMX2, THEMIS, HOXB4, FYB1, CORO1C, CDC34, CDK20, ATG13,
ATP6V1B2, CLCN6, CREBBP, DCAF8, EMC4, MAGED2, MRPL40, CWC22, PIN4, MSRB3, NDUFA6, ACYP2, DDIT4, AIF1, NIF3L1, TENT2, MTF2, MOSPD2, EPM2AIP1, COX4I1, RAB21, RPS19BP1, DNAJC6, MED11, ROCK1,
SAYSD1, HOXB7, CCDC91, KIAA2013, HCLS1, SPAG16, ARHGEF18, CCR9, OGA, RNF32, EFR3A, BCCIP, TAF13, NR2C1, UNC50, CDK7, COQ7, CHST2, HNRNPH2, LCT, SUMO1, ITM2B, MEIS2, PPP1R1C, UHMK1,
CRABP1, TBCC, TBC1D2B, BUD23, TCF7, COPS4, CMIP, MOAP1, ZNF101, ENPP4, CHI3L2, ABRAXAS2, KDM3A, SH3GL3, PNKD, VAMP7, LGALSL, MAP4K4, PPP6R3, LMAN2, NKX2-2, PCGF3, AFTPH, EIF1AD, RBM42,
CDRT4, TSPYL4, IRX3, OAT, FGD3, SEC61A2, ANKRD11, PURA, TCF12, EEF1AKMT1, SFTPA2, CFAP20DC, UFSP2, DAAM1, MOCS1, CDKN1B, RMND5A, YTHDC1, EMC7, F11R, SLU7, TTC14, RNF123, AP5Z1, PMEPA1,
C12orf76, THBS2, FOXC1, SLC38A1, REXO5, PHKA2, GSPT2, SMIM12, PIP4K2C, ZSCAN30, MAST4, TMUB2, IGSF1, TSTD1, RNF44, FXYD2, SEPHS2, BEX2, DDX39B, PARVG, GSK3B, PSMB2, PDGFRB, PPM1B, ATXN1L,
KLHL24, METTL17, CIB1, ATP7B, GFI1, CASTOR1, ADD1, DDI2, ETFDH, ZNF107, NDUFA13, NECAP2, TSPAN5, ZBTB20, TMEM158, OAZ1, FAM220A, SPMIP7, WASHC3, TMF1, WNK1, TERF2IP, PPP4R3B, IGF2R, PLEKHG1,
EVL, MPHOSPH8, CYB5R4, DHX40, PCGF5, XAB2, ZSWIM3, COG5, TMEM87A, PSD4, ANTXR1, YIPF1, GATA3, MAU2, OST4, RWDD2B, SLC30A9, USP42, ZMYM2, GKAP1, TMIGD2, SULT1A1, S100A11, POLI, TOM1L2,
HOXC9, NADSYN1, PEX5, UBXN6, HDAC4, EMC6, ATOSB, AHI1, TRAPPC6B, GPATCH3, SLC29A1, ESS2, UBE4A, YPEL5, ARID4A, NAPG, PSMB6, CLEC1B, PPP2R5C, NRN1, ITPRID2, SH3GLB1, DPF3, RNF11, TSPAN7,
MAP9, PBDC1, USP51, RNASEH2A, RIOK1, SAR1A, CREBRF, CNOT6, FEM1B, AGBL1, MAF, ASB1, CASP9, CYB5B, THSD7A, COL4A4, SLC4A4, INSIG1, RMC1, FYRD1, TMEM79, IDS, MINDY2, MRI1, TRMT10B,
GLCCI1, LRRCC1, CLPTM1L, FSTL1, PITPNM2, ZFP36, LGR4, SLFN5, RAB2B, DYNC1I2, ATP6V1H, ASCC2, CDC25B, THRA, FBXL3, NR3C1, KLF7, HEY1, SEPSECS, NCOR2, KMT5B, VAT1, MYL5, MORC3, MPZL3,
OSBPL8, FBXO9, KIF3C, SOX4, CYP2U1, AMZ2, GNPDA1, BBLN, TRAT1, CES3, DDX41, PRPS1L1, ANKRD12, ZC3H13, ZFAND3, HECA, NXT2, LYST, GSTM1, CARD19, WDR83OS, PDPK1, POLD4, PLEKHA3, SLAMF7,
ZNF280D, ISG20, ANKRD17, RASSF7, GTF2F1, EPB41L5, C9orf78, SEPTIN2, DSCAM, SLCO1A2, TMEM9, EPHB1, MAGED4, TRIM36, RNF103, ENTPD5, QTGAL, RUNX3, CNTD1, FIP1L1, YBX3, ZSCAN32, RALGAPB, FAM229B, ASAH2B,
ERICH2, HENMT1, ABHD4, ACTR8, ACTR3, ATXN7L1, PDK3, UBE2V1, CENPC, KBTBD8, ARG2, HTATIP2, HS6ST1, CD7, KBTBD7, ZNF174, ERBIN, P2RX1, ANXA2R, BTG1, CLMN, PTPRK, AFF4, SYCP2, GOLGA4,
LRRC61, CD300A, TADA2B, FBXO32, VPS26B, ETFB, RAB24, SRP14, MRFAP1L1, GOLGA8N, STK4, IFI27L2, USP11, HERPUD2, GLIPR2, ERCC4, APPBP2, CD55, ZFYVE1, DST, NDRG1, ZXDB, CAPNS1, DDX27, UBLCP1,
ZNF467, AP3D1, BORA, BABAM1, SCFD1, BBOF1, TNRC6A, PCBP3, PSMB7, CCZ1B, NF1, LRATD2, PNISR, DTX3, CHCHD5, SALL2, PIEZO2, FAM227B, PRSS21, KMT2C, CFAP36, KMT2E, DYNLT2, MAGOHB, RIOX2,
MEIS1, STX7, OR10Z1, FARS2, TMEM50A, CHD6, IRF8, PAXIP1, SHKBP1, JMY, PIK3R1, PEX5L, ERG28, WASF2, SEMA4D, DAZAP1, CDK5, RGPD1, DYNLL2, CEP295, RABAC1, UBALD2, FBXO33, ACAA1, SAP18,
UBA52, GATAD2B, S100A6, GDF9, COX6B1, PLCB2, ATP6V1D, RHBDD1, PINK1, RNF38, RGS5, ENSA, ATP5IF1, RAB22A, TRIP12, ATP6V0C, DPP8, TRMT1L, ELOA, CCDC71L, RNF6, RTCA, DUS4L, KHDC1, HES5,
USP49, SNRNP48, GRPEL2, TMEM42, ERCC5, ATG4A, DDX5, SLC35A4, MFF, ATG16L1, SCN8A, GSE1, ZNF747, ILDR2, FOXN3, APOBEC2, RESF1, INTS12, RBM15, CBR4, CXCL3, USP24, ZMAT2, CCNI, GXYLT2,
INPP4A, ADA, AACS, ZSWIM5, PCDHB2, ZC3H4, DCP1A, PAPSS1, GABARAPL1, PLCL1, THOC2, LARP7, SLC24A5, ESF1, PCYT1A, RAB6A, CPA5, NABP1, ITM2A, FAM32A, IFI16, ATP6V0A1, VMA22, UTP15, TRIM23,
PTTG1IP, NCR2, ZNF83, HMGA2, SNX29, CCDC102B, HOXB3, STIM1, CEP44, TOX4, TBL1X, ZBTB39, COX4I2, FREM2, ACTR10, DENND1B, GPR137, SQOR, MFAP1, LOC102724023, SYNE2, EPC1, GREB1L, CD2BP2, MATCAP2,
PCMT1, IKZF1, GMIP, KIF7, NCK2, PPP1R10, SNX20, MTA3, PSMB4, COPS8, TUBG2, C1orf21, ZNF512B, LIN28B, PPIG, TECPR2, C6orf62, VEGFA, NGRN, TRIP4, FGFR1OP2, PSME3IP1, VIPR2, HADHB, CCDC186,
PLS1, DCTN5, STAT3, SDR39U1, PSMA4, AMMECR1L, KLF13, GET4, COASY, MTX3, GABARAPL2, CBX7, TSLIG2, STK38L, HMCN1, NSRP1, PRELID1, AREL1, SEC23B, CNN3, POMT1, CETN3, CIRSR, CNOT11, SEC11A,
PPCS, AGBL5, FAF2, ZC3H6, EGLN3, BCHE, TOGARAM1, LDHC, TMEM179B, TMEM59, ZDHHC4, YTHDF1, PNPLA8, GOLGA8A, PPT2, PRKAA2, YKT6, SETBP1, TANK, TSPYL2, LRRC47, LACTB, PTP4A2, NCKAP1L, C1orf53,
SH3TC1, AEBP1, RANBP2, HOXD13, NKAPD1, NR1D1, TARP, CHUK, BEND6, CCNH, METTL14, CFAP184, KRT10, MPPE1, UTP3, RBBP6, GABARAP, FZD7, SACM1L, MBD1, UPF1, EYA3, TRA2A, BIRC3, GLUL,
KCNN4, TMEM120A, ASCC1, BDP1, AGGF1, COQ6, SELPLG, PPP2CB, FAM174A, ZCCHC17, MAT2A, DNAJB2, BOLL, TMEM128, FAM193A, MAGEH1, RTL8A, TBC1D14, KCNMB4, TET2, CRKL, ZFAND2A, TRIM39, UBC, NDUFB8,
CHMP4B, BAIAP2, RAB5A, RBMS1, HIPK1, CAMK4, AFF3, ITK, ZFPM1, IDH3A, KIAA0408, DNAJC27, PCDHB14, ZNF436, SLC46A3, SLC12A7, KIAA1191, CCDC144A, DCAF17, VPS4B, NT5DC1, EN1, COMMD1, TENM1, ITGB2,
GOLGA8B, TASP1, NDUFS5, TMEM9B, ALAD, NRAS, PRKCA, SHROOM2, LCK, ARFGAP1, DICER1, NELFE, SRR, PEX11B, TTC1, PSMD10, AGPS, CIB2, KCTD2, PGGT1B, TRAPPC11, FBXO7, SENP5, TOLLIP, ZBTB18,
PRR5, GPKOW, RGL2, MIER1, SEPTIN8, APH1B, PRKAB2, EAPP, CHCHD7, RFXANK, TANC2, CR2, SIRT5, SRSF11, TLE5, ASF1A, CERT1, OSBP, ARMC12, OSTF1, TET1, ITFG1, OXSM, DERL1, SMPD4,
NR2F1, ARL13B, PIGW, TIGD1, CEP120, BAZ2A, ZNF227, SLC6A20, DGKA, SLC6A19, BNIP3L, NIPAL3, N4BP2L1, SUPT4H1, TLE3, BLOC1S2, SALL3, FOCAD, HOMER2, F8A2, TSC22D3, ZNF830, ATP6V1E1, SEC62, ECH1,
THBS4, PPP1R2, PMPCB, ELOB, IGSF9B, CCDC127, TRMT6, MTIF2, PRCP, LDLRAD4, COMMD6, CYSTM1, MLH3, BEX3, IRS1, UBXN1, SRPK2, EIF2B4, ZFP36L2, ALDH6A1, ZNF518A, RGS6, NSMCE3, TBC1D32, NEK1,
UBR2, COL5A3, MAP3K2, MAPK6, CSNK1A1, UVSSA, RBM27, RUBCNL, ANKRD49, CDK6, MAP4K5, TAF11, HYCC2, UBE2A, ANKEF1, DHCR24, BMF, PGRMC1, TSPAN17, HTR5A, ESR2, COX7C, EXOC8, CTTNBP2, SCRN1,
BLOC1S4, APBB3, STXBP5, NSA2, PUS10, TAC4, BRD8, POLR3GL, PLAG1, CHRNA3, DYNC2I1, SOBP, GGNBP2, PITX1, RBM39, H2BC5, SMIM15, CXADR, CYTIP, AAGAB, SON, PTPN3, DHX57, DNAJC8, TSGA10,
ATP6V1G2, ATF4, VCF1, TEX14, HEBP2, KIF3A, DCLK3, UBXN7, SKIC2, PDLIM5, APMAP, ASXL2, RPS27, TBCD, DUSP8, MYOM2, DCAF5, GPATCH8, KANSL3, BLVRA, NXF1, CXCR4, PRKAR2B, GIMAP7, PLRG1,
STK17A, SAMD9, DAB2, NIPBL, ZNRF1, PXYLP1, MNS1, PURB, PLPP6, NBPF1, ARPP21, IL23R, SCO2, TRIM4, CHMP2A, ECI2, FAM169A, BDH2, CNEP1R1, ZCCHC9, NOTCH3, ARMCX3, BOD1L1, PEPD, REST,
HEXIM1, RRAGC, KRCC1, JUN, MED28, TFDP2, PAX8, YOD1, C2orf68, SLC30A1, FBXO3, TCEAL9, LTB, FOXD1, CCDC25, RPS15, TNRC6B, CD8A, NDUFA12, UQCR11, TEX29, FTH1, CD8B, PSMD5, DNAJB14,
TRPS1, M6PR, NKAP, GCC1, MRPS5, MSL3B, PHAX, SERTAD2, STX12, SPON2, ACAD8, CASP8, SSBP3, KLHL4, FBXO44, KCTD10, BANK1, HELZ, MGAT4A, FLII, CDADC1, C8orf76, CA8, CLK4, SLC25A12,
CFAP263, YTHDC2, CDKN2C, PEX19, H2BC21, GMPR2, BRD2, SERINC3, STRA6, EVI5, TDRKH, ZBTB48, ATP2A3, GRAP2, TIRAP, FNBP1L, RTL6, CREG1, MDH1, RPL31, MAPDA, DHX29, THUMPD1, ZFAND6, LPXN,
C5orf63, SBDS, PTCRA, VARS2, ACD, RBM4, SMPD3, LAMTOR3, TFPT, HEXA, SEC16A, TCEAL4, MXD4, SLCO3A1, ZNF75D, DYNLT3, GPC1, CEP104, NDUFS6, DUSP10, NDFIP1, DTX1, SNF8, PPP1R27, PSMB1,
WASHC1, ALG10B, CDK11B, CIRBP, CDC42SE2, ATP5MJ, TSC22D1, N4BP1, CD164, TCP11L2, SRGN, GRN, RMDN3, GID4, SUSD4, KIF21A, AKNA, AQP3, CLTB, UBL3, GTF3C3, PFKFB2, ATP6V1F, ATP6V0E1, HSD17B8,
MRFAP1, HMGN5, IGF1R, RORC, LASP1, FKBP5, GLRB, TMEM67, GOLGA8H, PAX9, UBE2E3, PTCHD3, RFX7, TAGAP, SBF2, BCL11B, ZC3HC1, FAM117A, S100A10, H2AC6, GPATCH11, RORA, NBR1, BECN1, NECTIN3,
CCDC82, ARID1A, TOM1, DUSP11, RALGAPA1, SLK, MRPS31, ITGA6, VCAN, ERCC2, SNX10, SMAP2, ARHGEF37, TRIM52, MAP1LC3B, POU4F1, VAMP2, RNF114, ATP5ME, TMEM134, DGUOK, HGSNAT, MAN1A2, GRSF1, GOLGB1,
RNF149, CNOT6L, CALCOCO1, FYCO1, RGPD3, ZBTB43, TPM1, NTRK3, DUSP2, SH2D1A, VPS37C, TNIK, TTLL7, CCDC126, CCDC191, GASK1A, GBA2, CUL7, ZBTB35, TAMALIN, OTUD7A, COPS9, LRRC63, SP9, IQCJ-SCHIP1,
GFOD1, F8A1, OCIAD1, DDX46, ABHD10, H1-0, SATB1, MED13, ZNF419, MRPS6, STXBP5L, FAM114A2, NFIA, SLTM, ITGAE, MTMR11, IER3, NPAS2, FOXJ3, RTF2, WBP1L, BTG2, SERTAD3, ZNF514, LRRIQ1,
POT1, NSMCE1, NAPEPLD, FBLN2, CCDC112, MMUT, OCIAD2, PLEKHF1, FOSB, CSNK1G1, BCAS2, AP5M1, ARMC7, SIKE1, CCDC59, NUCB2, CCDC88A, RAD50, PTPN7, GID8, CCDC28A, MTURN, USP44, TAF7, SORT1,
TEPSIN, ITPR2, DYRK4, TOX, GTF2A1, PLXDC1, CAMKK1, MKRN3, EOMES, NQO2, NEMF, PCMTD2, CDYL, TAX1BP1, ATG4B, ODF2L, RAD17, NOSIP, FRG1, SLIT3, MYEF2, DDX3X, LAMP2, CD3D, MYOT,
ABT1, GPR75-ASB3, MNAT1, FAM120AOS, ARHGAP15, DNAJA2, PCTP, PGM2L1, ACOT13, SYF2, ADAM10, NCKAP1, BSDC1, FCF1, DCAF11, ISCU, MFAP3, MMP1, EP300, RBM48, SLC25A46, PHKA1, NKX6-1, HESX1, TNRC6C,
STKLD1, RACK1, IRS2, ANKRD31, MCPH1, WBP2, DPY19L2, MAPRE1, SMIM14, CPVL, OGT, UBXN4, DMRTC1B, UROD, HECTD3, NDFIP2, AP1G1, ASRGL1, ATP6AP1, SCLT1, ANKRD18A, INPP5D, MTRF1L, NXF3, PHF1,
MXD1, CD200R1, CPEB4, SUPT5H, MPZL2, AXIN2, ZNF211, GPS2, RADX, CD1D, INSIG2, STAMBP, SV2A, DCAF6, LIAT1, MTRFR, ISL2, FBXO25, TRANK1, PLXNA1, TP53I3, NINJ2, RGCC, IPCEF1, ZNF780A,
RSBN1L, PNPLA2, MAEA, LEF1, COL4A6, MNX1, ZNF451, MYO6, PHIP, METAP1, UBE2H, SDAD1, ELOVL4, SELENOS, MGA, RAB3IP, CEP85L, CLIP4, CTR9, QDPR, PTGER4, SREK1IP1, CHST11, JAK1, C19orf44,
B3GAT1, RRP36, RNF181, MACO1, KLHL28, LRPAP1, HEATR6, CHMP2B, GCC2, PAF1, CDV3, KIF5C, CFTR, WHRN, CARMIL1, HACD4, NRARP, LZTFL1, TMEM234, THYN1, HADHA, COA5, CCNO, LMBR1, RNF214,
VAPB, SPATA13, SUPT6H, CDC5L, CXXC4, GCH1, ANKRA2, TEAD1, NDUFAF5, SOX5, CCNC, FGR, IKZF2, CCNDBP1, CAPRIN2, SLX4IP, ATXN1, FBF1, ABCA1, FAHD2B, NOTCH1, KDM6A, CD1E, TYW2, FYN,
PALLD, UPRT, ERI2, ANXA5, PRMT7, TRMT10A, DIPK1A, KDM5A, SH3BGRL, PCOLCE2, ABCD4, EIF1, EIF5A2, IRX1, NBPF3, RSF1, CFAP68, MXI1, GMNN, ADAMTS17, USP53, ORMDL3, PPP1R12A, CD247, ARID4B,
KAT5, CHORDC1, NDUFAF1, ETS1, RNF113A, NBDY, RHOH, ERMARD, NBPF11, TRIP11, ARSA, TRIM9, PPP2CA, PHF20L1, MFSD1, FAM161B, TCAF1, PIGS, EXOC7, SRSF10, RBAK-RBAKDN, TMED10, MAPK7, TRPC1, SPOCK2,
BMP4, RBM33, VPS9D1, ULBP1, ZNF423, VAMP3, ABLIM2, MYL6, NCOA1, PIP4K2A, CLCN3, ZNF543, DNAJC21, NUDT16L1, EXOC3, PWWP2B, IL2RG, FRA10AC1, HSPA4L, SOCS1, MTMR10, VOPP1, DEDD, HDAC1, CD1B,
BBS7, EPHX2, ABTB1, CWC27, PPIL4, TCEAL1, OR10R2, DCTN3, PPP1CB, EXOC6B, MINPP1, LANCL2, MIDN, AP3S1, ITM2C, ULK3, ATOSA, PCF11, NEK3, CORIN, GOPC, TAX1BP3, AGO1, PGPEP1, SREK1,
ACOT8, ATG2B, SNX17, KMT2A, BBS12, RNF145, ID1, CWF19L2, OTUD7B, CIAPIN1, DBNDD2, DEGS2, PINLYP, PROX1, TP53INP2, PPP4R2, TRIM14, RYK, DYNC1I1, CD3E, ZRANB1, PRAF2, APBA2, DNAJB6, SDHC,
CAB39L, ARHGEF7, PSMG2, RAMAC, SHISA9, RBM11, ATPAF1, PFN2, GNA13, GPBP1L1, ADGRB2, SLC7A6, CHMP1B, ZFHX2, IFT80, VPS39, KLHL3, SEMA7A, PSMD4, H4C15, EPHB6, ZER1, ECHDC1, MLLT3, SLC38A9,
NEXMIF, CTNS, SLC6A4, PAIP2, HERC1, RNMT, ZBED11, DNTTIP1, SCAF1, GPR34, NLGN4X, F8A3, AGL, PDE3B, TRO, RAB11FIP1, CHMP5, MCF2L, VPS41, NPC2, CALM3, ZSCAN29, GPRC5B, SLFN12, LAX1,
GFPT2, CD1C, SIRT7, LSMEM1, SLC18B1

Down-regulated or lower (747):
TMEM54, NID2, ZMIZ1, DOCK1, ERGIC1, SOX12, USP1, RGS16, GMPS, CORO6, HEY2, CAMKK2, TNFRSF10A, ZFY, NRIP1, SMARCA4, DNAJC9, CENPU, SLC25A37, CYRIA, GRAMD1B, SRSF6, PGGHG, NDRG4, RFLNB,
MSX1, DRC8, LAPTM4B, SRGAP2B, SMARCA5, KIF16B, IER5, FGFR1, BRCA1, CISD1, HSPD1, TGIF1, TOP2A, FASN, RPS4Y1, BCL11A, WNT16, GLDC, RORB, RAB33B, HSPA5, SHMT2, DIPK1B, IMPACT, MAD2L2,
RFC3, RPL32, TLE4, UNC5D, CKAP4, RRM2, FZD4, RPS20, VAV3, BACH2, DIMT1, MDM4, PARP1, ZCCHC14, COX7B, NFATC2, PXDN, ATG10, IMPDH1, GJA1, LGALS1, DNTT, CDH2, VIM, CDHR2,
PLXNB2, TPD52, RPL13A, MRPS16, CHURC1-FNTB, TPM4, RPL29, POLR3K, FBRSL1, FXYD5, RPS14, PRDM8, RBMX, F2RL3, FOXL2, PSMA7, NT5DC2, GPCPD1, SLC7A2, AMOTL1, SEMA3A, HLA-A, FARSB, RPS15A, FANCD2,
TMEM97, INSYN2A, SLC4A7, SYCP3, ARHGAP42, ACTG1, CSNK1E, FAM107B, IPO7, NIN, KCTD15, TRAK1, LARS1, USP13, CCDC14, FAM43A, NETO2, CDC25A, H4C15, GPT2, POGK, ARMC1, ANP32B, CLEC2D, TCL1A,
ITGA8, HSPA9, EYA4, SEPTIN11, TBC1D4, DDN, ANXA2, KIAA0040, TAF1D, PIGL, TRPC4, RPL37A, CDK14, GPATCH4, SUMO2, IPO9, DBF4, BRCA2, BNIP3, MUSK, SF3B3, MAP3K5, TBCA, RPL12, CD19,
DOCK10, AKT2, HMGB1, NGLY1, SHTN1, B4GALT2, PRKDC, CD74, ZNF704, RPS8, IGLL5, RPS24, NME1, SYNJ2, BLM, TXNIP, RPS19, TMPRSS4, ACSL5, CHD7, SOX1, SLC15A3, NEK6, IVNS1ABP, FERMT1,
ZNF718, RPL27A, SLIT2, TRIP6, SYCP2L, LGALS3BP, LSMEM2, PARP8, HDGFL3, MAP2K6, CPXM1, POLK, EIF3E, RPS21, DNLZ, MDGA2, NELL1, HECW1, MMACHC, GPSM1, NPM1, TNNT1, NUSAP1, MCM5, CMSS1,
RPS26, NAA10, PPIA, CELF2, SSR3, SEC14L3, CACNA2D4, ENAH, AK1, RAN, BCL7A, DNAJC5, CNBP, NOL4, PHACTR3, ALDH9A1, ETS2, SLC16A1, ATP2B1, POLR2L, RABL6, ICOSLG, SNRPD2, TLCD5, OAF,
TSPAN14, ANKS1B, FUBP1, CD24, AGPAT5, SOCS6, FOXP1, CCDC74A, TP63, MRE11, TKT, ARL4C, NRG3, ABCB5, LAMC1, BIRC5, USP46, NCAPH, ENDOD1, SLC2A4RG, CD79B, CLCC1, TRPM2, RIPK2, GZMA,
DTL, NOL11, ITPRIPL1, YIPF2, HLA-DRB3, RPS4X, ARHGEF12, CDK5RAP2, H1-3, TTPA, GALNT1, SPNS1, TUB, SYNE3, MFHAS1, IGLL1, ID3, SLC25A21, ZNF470-DT, CAMSAP2, RPL14, NLGN4Y, BLNK, NUCKS1, PRMT1,
HJURP, DNAAF9, SNTB1, RPL35A, C12orf75, CDPF1, GTPBP4, PKP4, DKC1, TUBA1C, PRG2, ABCE1, RPL6, MAP3K1, NME4, PRR5L, BCL2, AKAP9, PPP2R3B, RCN1, RPS29, ECPAS, FOXA2, ATP2B4, MRTO4,
NFIX, TRDMT1, SYCP2, MYO18A, TIMELESS, TUBB, TMEM258, FAM111B, SMARCC1, AREG, PDCD11, KCTD3, MRPS27, UCHL1, KCNK12, SCD, FABP5, TTF2, H1-2, SLC17A9, TCERG1, SGO2, SMAD5, SCARB1, LDB2,
FOSL2, SMARCA2, MPPED2, COL27A1, NAP1L1, SNRPG, OPALIN, TCERG1L, BAMBI, NDUFAF6, COL4A1, NRP2, RABEPK, CDK4, NUTF2, TSPO, CBX5, MSH6, ZNF730, UGT3A2, PRAG1, ABCG2, STAB1, PRRC2C, TRHDE,
THEM6, AGO2, NCS1, ALCAM, DNAAF3, EPB41L2, LBR, STK39, DMD, DOK3, PDLIM1, FMNL2, IL12RB2, DHDDS, LY75-CD302, KTN1, LYN, B2M, SPAG6, ZNF600, MACF1, RASSF10, HLA-DRB1, CHRAC1, EPHB4,
STIM2, AUTS2, FLT3, SAE1, KCNJ16, PDE1C, GPX1, VPREB3, ATAD5, CD63, XPO1, KCNJ12, ADGRD1, GBGT1, LRRFIP1, SHROOM3, PSME1, GINS2, SH2D4B, ENOSF1, GRB10, PAQR4, NREP, EPHA3, DRAXIN,
MRPL17, IQGAP2, FLT1, HRH2, MPHOSPH6, PSD3, PROSER2, CUX1, HNRNPU, PDS5B, GNL3, XYLT1, RUNX1, RPL9, TNFRSF13C, DNAI7, FOXO1, IRAG2, NLN, SPRED1, GLT1D1, RNF135, HLA-DRA, CMTM7, CALD1,
HELLS, FBXW7, LAMP5, ERG, DHFR, MZB1, UBE2S, S1PR4, DDTL, PTPN18, GEN1, FGF9, CALU, BAHCC1, BUB3, TOP2B, LRRC38, ITGB3BP, CD81, IARS1, RPL7, UTY, ZNF649, ALDH1A1, MDK,
PCDH9, XRCC2, FBXO11, AMOT, FAM171A1, PSMB9, WWP1, KAZN, IGFBP4, AFDN, KHSRP, STRBP, GPD2, EIF3A, PA2G4, PDE7A, YEATS4, SNX22, CNKSR3, SDK1, TENM4, PTGFRN, SORBS2, MDM2, SMARCB1,
SMAD1, PPP1R14C, RPL22L1, EXTL3, GLIS3, PYCR1, ARAP2, CARHSP1, PCLAF, FAM81A, MBNL1, PRIM1, PLCB1, BIN1, E2F1, DIAPH2, PRKD3, CALM1, SPATS2L, HMHB1, CENPF, GARIN6, TRIM44, SORBS1, THOP1,
TMCC3, SERBP1, STC2, TCF7L2, ZNF608, PDIA6, MEGF11, ZNF43, HSPH1, TFCP2, CACYBP, ALKAL2, IFITM2, RHOBTB1, SET, PTK2, RAP1GAP2, MEF2C, AARS1, ARID5B, NHSL1, PRXL2A, KIF15, PIGU, SPTBN2,
ZSCAN18, ZC3H12C, CBX3, SLC35E3, ZNF618, PKIA, METRNL, SLC25A6, HOOK3, SH3RF3, LMNB1, CLEC11A, PBRM1, RPS28, PTMA, MT1G, SEL1L3, FARP1, UCHL5, IRF2BP2, KIF13A, NCF4, TBL1XR1, TIMM13, TMCO4,
UBASH3B, FXR1, PGCKA1, ELOVL2, KANK1, PRDX1, CMTM8, LDLRAD2, SH3PXD2B, CDC6, TTC9, ZBED1, HLA-DPA1, ADAMTS18, RCSD1, CIMIP2A, ADD2, RDX, TK1, PABPC4, NALF1, ATF5, RPS6, SNX5, STEAP1B,
NIBAN3, ENG, VPREB1, EIF1AY, RASEF, CECR2, COCH, RPL21, DSTN, VEGFB, TAFA1, KLF9, TBC1D16, CD96, MTCL1, RPSA2, MLEC, CNKSR2, MS4A1, FBXO5, PARP14, PLXNA3, HNRNPDL, TUNAR, COMMD3-BMI1,
ZCCHC7, FZD9, IRX2, ESCO2, SHANK1, KPNB1, PHGDH, MTDH, SYT1, PLCB4, DIAPH1, TRIO, HSP90AB1, RORA, SLC7A8, IFT57, RABGAP1L, CRMP1, HPS4, ZNF418, RANBP1, PTP4A3, ZNF827, TMX4, NPIPB5,
NME3, RPL39L, CEP152, MTHFD2, LY6E, DUSP4, BCAT1, TBXAS1, STAU2, ZNF395, PTDSS1, HMGN2, RPS27L, SLC2A8, VSIG2, ZNF385D, FAM241A, CHST12, AKAP12, SMAD3, TNFAIP8, PDE4A, NPY, DUSP6, GALNT14,
ARK2C, FANCL, NOP56, SORD, SLAMF1, TSTD1, MYRIP, PCBP2, PLS3, VRK2, EBF1, ELOVL6, CLSTN1, CD79A, SH3BP4, TTC3, DUT, RIBC2, MCM4, CHST15, PDZRN4, ALKBH3, ST6GALNAC4, RND3, CPNE7,
ZEB2, PBX1, USP9Y, AK4, ANKRD33B, RAPGEF5, CREB5, NDUFAF3, CALR, PUM3, CASP4, DDX56, RECQL4, DDX3Y, TPI1, NASP, LDHA, MEX3A, FUS, CCDC149, CIP2A, ZNF135, JCAD, CEP170, RIC3,
TLN2, TNPO2, ROBO1, ANTXR2, MRPL15, PRR11, SVIP, FANCA, KDM5D, TMEM268, ONECUT1, OSBPL1A, ACTN1, LRRC75A, JCHAIN, RPL41, DYRK3, GGH, HMX2, PAX5, MYLK, INSR, RPS3, ASAP2, ITGA5,
SPIB, FLII, ASPM, SESN3, KCNMB1, CDCA7, RAI14, PDIA3, MAP3K20, FAM20C, HSP90B1, MED12L, COL4A2, KDM5B, NDUFB9, RBFOX2, DGKH, PDK2, E2F8, CANX, ECI1, EIF2AK2

Gene set: GSE135350 3 V 0 DEXAMETHASONE HUMAN
Study: GSE135350
